Organism: Homo sapiens
Source: Enrichr library LINCS L1000 Chem Pert
Set type: genes differentially expressed after treatment with a drug or compound
Resource: https://clue.io/

Up-regulated or higher (48):
- KAT6A (lysine acetyltransferase 6A)
- SLC14A2 (solute carrier family 14 member 2)
- ARIH1 (ariadne RBR E3 ubiquitin protein ligase 1)
- NABP1 (nucleic acid binding protein 1)
- C5 (complement C5)
- ADAMTS8 (ADAM metallopeptidase with thrombospondin type 1 motif 8)
- ADRA2A (adrenoceptor alpha 2A)
- CEP72 (centrosomal protein 72)
- CCL25 (C-C motif chemokine ligand 25)
- EIF1AX (eukaryotic translation initiation factor 1A X-linked)
- CACNG4 (calcium voltage-gated channel auxiliary subunit gamma 4)
- KIF15 (kinesin family member 15)
- ATP5F1D (ATP synthase F1 subunit delta)
- FBXL12 (F-box and leucine rich repeat protein 12)
- RAB11FIP2 (RAB11 family interacting protein 2)
- IVNS1ABP (influenza virus NS1A binding protein)
- CALU (calumenin)
- EPOR (erythropoietin receptor)
- KIF5C (kinesin family member 5C)
- SLC5A6 (solute carrier family 5 member 6)
- NOSIP (nitric oxide synthase interacting protein)
- ATP2B3 (ATPase plasma membrane Ca2+ transporting 3)
- AQP1 (aquaporin 1 (Colton blood group))
- BCLAF1 (BCL2 associated transcription factor 1)
- AMDHD2 (amidohydrolase domain containing 2)
- KDM4B (lysine demethylase 4B)
- ADAMTS7 (ADAM metallopeptidase with thrombospondin type 1 motif 7)
- SH3BP5 (SH3 domain binding protein 5)
- UTP14A (UTP14A small subunit processome component)
- FPGS (folylpolyglutamate synthase)
- EPHB2 (EPH receptor B2)
- ABCA5 (ATP binding cassette subfamily A member 5)
- DPYSL3 (dihydropyrimidinase like 3)
- EN1 (engrailed homeobox 1)
- CACNG5 (calcium voltage-gated channel auxiliary subunit gamma 5)
- SMNDC1 (survival motor neuron domain containing 1)
- ARHGAP35 (Rho GTPase activating protein 35)
- ADH5 (alcohol dehydrogenase 5 (class III), chi polypeptide)
- APOC4 (apolipoprotein C4)
- HOXA1 (homeobox A1)
- ADAM11 (ADAM metallopeptidase domain 11)
- SIRT3 (sirtuin 3)
- PCDH7 (protocadherin 7)
- ARL6IP1 (ARL6 interacting reticulophagy regulator 1)
- ATP11A (ATPase phospholipid transporting 11A)
- LAP3 (leucine aminopeptidase 3)
- CARMIL1 (capping protein regulator and myosin 1 linker 1)
- ACO2 (aconitase 2)

Down-regulated or lower (19):
IPPK, DCAF6, ALDH9A1, TLR5, ALDOA, KLHL27, ID2, DNAH3, APLNR, CEP164, DOCK9, CLEC1B, ITGA2B, KIAA0319L, ABR, GALR2, L1CAM, ATP6V0E1, DENND3

Gene set: CPC018 HEPG2 6H-niclosamide-10.0
